# LJP005 HT29 24H-crizotinib-10

Organism: Homo sapiens
Source: Enrichr library LINCS L1000 Chem Pert
Set type: genes differentially expressed after treatment with a drug or compound
Resource: https://clue.io/

Up-regulated or higher (165):
ABCA1, ABCG1, ACKR3, ADGRG2, ALDH1A1, ALDOC, ANKRD10, ANKRD36B, ANXA4, ANXA5, ARFGAP3, ARMCX1, ASAH1, ASAP2, ASS1, ATF4, ATP9A, BCL6, BEX1, BNIP3L, BPIFA1, C1RL, CALCOCO1, CAST, CBLB,
CCNG2, CD24, CD55, CD9, CDC42BPA, CDKN1A, CEACAM6, CEBPA, CFB, CTSA, CTSH, CYP4B1, DDIT3, DDIT4, DDX17, DEPP1, DNAJB2, DNAJB9, DUSP3, EFNA1, ELF1, ERBB2, ERBB3, F13A1, FADS1,
FAM114A1, FAM50A, FBN2, FKBP1B, FOXO4, GABARAP, GLRX, GPNMB, GRAMD2B, GULP1, H2AC25, H2AC6, H2BC5, HBP1, HERPUD1, HLA-E, HMGCR, HMGCS1, IDS, IGBP1, IGF1R, INSIG1, IRS2, ISG20, KDM3A,
KLF5, KLF9, KLHL24, KLHL9, KRT23, LDLR, MACF1, MAF, MAFF, MAGED2, MAOA, MEIS1, MID1, MINDY1, MLPH, MTSS1, MVP, MXI1, N4BP2L2, NDRG1, NEU1, NNMT, NPC2, NUPR1, ORAI3,
OSBPL1A, PAPSS2, PBX1, PDK4, PER1, PIEZO2, PIK3IP1, PJA2, PLA1A, PLCB1, PLEKHA5, PNRC1, POLD4, PROM1, PROS1, PRSS23, PRSS8, PRUNE2, PSMB8, PTPRK, RAB13, RAB9A, RABAC1, RAP1GAP, RARRES1,
RB1CC1, REG1A, RHOQ, RRAGC, SAT1, SCD, SDCBP, SGK1, SH3BP5, SLC2A10, SLC34A2, SOX4, SPINK1, SPON2, SQSTM1, ST6GALNAC2, STXBP1, SULT1A1, SULT1C2, SYF2, TIPARP, TMC5, TMEM135, TNFSF10, TPM1,
TPP1, TRIB1, TRIM2, TSC22D3, TSPAN1, TUBA1A, TXNIP, VAT1, VDAC1, VEGFA, WDR45, WFDC2, WIPI1, YPEL5, ZHX2

Down-regulated or lower (155):
ABCE1, AGPAT5, ANP32E, ASF1B, ATAD2, ATF5, BIRC5, BOP1, BRCA1, CACYBP, CCNA2, CCNE2, CD320, CDC25A, CDC45, CDC6, CDC7, CDCA4, CDK1, CDT1, CENPN, CENPU, CHAF1A, CHEK1, CHEK2,
CKS1B, COL1A2, COL3A1, COL4A6, CSE1L, CTPS1, CXCL12, DBF4, DCTPP1, DDB2, DHFR, DNAJC9, DSCC1, DTL, DUT, EIF5A, EXO1, EXOSC2, EZH2, FABP5, FAM216A, FANCI, FEN1, FOSL1, FOXM1,
GINS1, GINS2, GINS3, H2AX, HAT1, HELLS, HMGB2, HPRT1, IFRD2, IGLL1, IPO7, LDHB, LIG1, LMNB1, LMNB2, LOXL1, LSM6, MAD2L1, MCAM, MCM10, MCM2, MCM3, MCM4, MCM5, MCM6,
MCM7, MELK, MIS18A, MRPL12, MRTO4, MSH6, MYBL2, MYCBP, NAT10, NCAPG2, NCAPH, NME1, NME4, NOLC1, NOP16, NR3C1, NUP107, NUP205, ODC1, OIP5, ORC6, PA2G4, PAICS, PBK, PCLAF,
PDSS1, PLK1, POLA2, POLD1, POLD2, POLE, POLE3, POLR3K, PPAT, PPIF, PRC1, PRIM1, RAD51, RAD51AP1, RANBP1, RFC2, RFC3, RFC5, RNASEH2A, RPA3, RRM1, RRM2, RRP15, SEH1L, SGCB,
SHCBP1, SKP2, SLC2A4RG, SMAGP, SMC2, SNRPD1, SNRPF, SPDL1, SRGN, SRM, STEAP1, SUB1, SUV39H1, TFAM, TIAM1, TIPIN, TK1, TMEM109, TMPO, TOP2A, TRAP1, TRIP13, TSPAN4, TUBG1, TYMS,
UBE2C, UNG, VRK1, YKT6, ZWINT
